SLC38A1
Homo sapiens, CM4AI KOLF21J CRISPRi Gene Perturbation Atlas, Harmonizome

Up-regulated genes (307):
ABCB1 ACTR3C ADGRA1 ALDH3B2 AMER2 ANKRD33 ANKRD42 ANO4 APOBEC3H AQP6 AQP7 ARHGAP15 ARMH4 ARPC5 ATP5F1B ATP5PO AURKB AZIN1 BSG BTNL8 BTNL9 C11orf91 C17orf107 C18orf63 C21orf91
C22orf39 C2CD4D C5 C7orf78 C9orf50 CA5A CAPN14 CAPS CAPZA1 CASS4 CCNT2 CD19 CDC20B CDHR1 CHAT CHERP CHML CHRNB4 CIB4 CIROZ CLDN34 CLEC12A CNGB3 COL16A1 COX8C
CPLX3 CPN1 CPSF2 CPZ CREB3L3 CRYGA CT55 CTF1 CTXN2 CTXND1 CXCL16 CXorf65 CYP2E1 DAPL1 DCST1 DDN DEFB107B DEFB109B DGAT2L6 DHX15 DLX4 DOK1 DPY19L2 DPY30 DSG3
DUSP29 DUXA DYTN EFCAB9 EIF2S2 EIF4G1 EMX1 ENPP3 EPHB2 ESPNL FABP1 FAM89B FITM2 FNDC9 FOXO3 GABRG1 GAGE10 GALNT16 GARIN5B GDF15 GDI2 GDPD3 GH2 GIMAP4 GJB5
GJD4 GOLGA8H GOLGA8Q GOLGA8T GPR61 GTF2IRD2B H4C11 HAPLN2 HLA-DPA1 HLF HPGDS HSPA1L HUS1B IFI27 IFIT1B IGFL3 IL19 IL22RA1 INCA1 ING2 IRF5 ITIH2 KCNA2 KCNJ8 KCNK3
KCNK6 KIF12 KLHDC3 KRT19 L1CAM LGSN LONRF3 LPIN1 LRIT3 LRRC15 LTA LVRN LY96 LYLDT1 MAGEA8 MEIG1 MEIKIN MIOS MLN MOV10L1 MPC2 MPP4 MTERF1 MTRES1 MVB12A
MYEOV MYL7 MYO5C MYO6 MYOCOS NECTIN4 NEIL1 NPIPA8 NPIPA9 NPSR1 NPY2R NRSN1 NXPE4 NXPH4 ODAPH OGFR OOSP1 OOSP4A OR13G1 OR13H1 OR2A1 OR56B1 OR56B2 OVOL1 OXSR1
P2RX6 P2RY2 PAGR1 PAX6 PCDH8 PCDHB10 PDE7B PDZD7 PFN4 PKD1L2 PKD2L1 PLCL1 PLRG1 POLR3F PPIA PRDM12 PRDM6 PREP PRG4 PRKAR2B PRR29 PRRT1B PRRT4 PRSS2 PRTN3
PSMB1 QRFP RAB4B RBP7 RFC3 RHAG RNASEH2C RNF8 ROPN1L RPE RPL12 RPL36A RPL7L1 RPL8 RPS10 RPS12 RPS13 RPS15 RRP1 RSPH4A RWDD3 S100B S100G SAMD11 SAMD15
SAP18 SCN10A SEC63 SERPINB8 SERPIND1 SFXN3 SGSM3 SH3BP5 SLC16A11 SLC22A10 SLC22A7 SLC22A8 SLC26A9 SLC29A2 SLC30A4 SLC35G6 SLC36A2 SLC6A1 SMCO2 SMG8 SMIM43 SMIM5 SNX20 SOCS1 SOX13
SPACA5 SPAG4 SPATA31H1 SPEM3 SPMAP1 SPMIP9 SPP1 SPP2 SPRR2D SRSF3 STX18 SUN3 TAPBP TAS2R19 TASOR2 TBC1D10C TBX1 TBX10 TBX15 TCAP TFPI TGM3 TLR6 TMEM119 TMEM132E
TMEM229A TMEM272 TMEM273 TMEM86A TOMM6 TOMM7 TOX4 TREML1 TRIL TRIM13 TSTD1 TUBA1B TUFM UCN UGT2B15 USE1 USP10 UTS2B VAMP4 VSTM5 WDR64 WFDC6 WT1 ZBED6 ZBTB32
ZFAND2A ZNF189 ZNF280B ZNF44 ZNF441 ZNF804B ZNF98
